Set: MCF7 JNJ-26854165 10UM 24H
Species: Homo sapiens
Database: Enrichr library Sciplex Drug Perturbation Signatures 2025
Set type: genes differentially expressed after treatment with a drug or compound
Resource: https://jaspar.elixir.no/

Up-regulated or higher (499):
AAK1, AARS1, ABCA12, ABCA5, ABCG1, ABL2, ACACA, ACTG1, ACTN1, ADAR, AFF4, AGO4, AGPAT3, AKAP9, ALCAM, AMBRA1, AMIGO2, ANAPC5, ANKIB1, ANKRD11, ANKRD28, AOPEP, APP, AREG, ARFGEF1,
ARFGEF2, ARFGEF3, ARHGAP12, ARHGAP21, ARHGAP35, ARHGAP5, ARID5B, ARIH1, ASXL2, ATG14, ATM, ATP2C2, ATP6V0B, ATP6V1G1, ATP9A, ATPAF1, ATXN2, ATXN3, AUH, AVL9, BATF, BCAS3, BCAS4, BDP1, BICDL2,
BLTP1, BMERB1, BMPR1A, BMPR2, BOD1, BRD3, BRD4, BRWD1, BTBD7, CACNA1D, CALM1, CALM2, CAMSAP1, CANT1, CAPN8, CBFA2T3, CCDC125, CCDC83, CCDC91, CCDC92, CCND1, CD55, CDC25B, CDC42BPB, CDPF1,
CDV3, CELSR2, CENPE, CEP192, CERCAM, CERS4, CFDP1, CHD3, CHD4, CHD8, CHD9, CHEK2, CIZ1, CKAP4, CLCN7, CLDN3, CLIP1, CLTA, CMYA5, COA1, COBLL1, CPEB2, CRABP2, CSDE1, CTNNA1,
CUEDC1, CYP1B1, DAAM1, DCAF6, DCP1A, DFFA, DHX32, DLG1, DLGAP3, DNAJC3, DNASE1, DRAM1, DSCAM, DSPP, DST, DTNA, DYNC1H1, EEF1A2, EEIG1, EIF1, EIF2AK2, EIF3A, EIF4B, EP400, EPB41,
EPCAM, EPRS1, ERBB3, ERBB4, ERBIN, ERRFI1, ESRP1, FAM107B, FAM193A, FAM222B, FASN, FBXL2, FBXO11, FDPS, FERMT2, FGF13, FLNA, FLNB, FMNL2, FNBP4, FOXA1, FOXN3, FOXO3, FOXP1, FTL,
FUT8, GAN, GAREM1, GATAD1, GATAD2B, GDF15, GFPT1, GLCCI1, GLO1, GNA13, GNAS, GNS, GOLGA2, GOLGA4, GOLGB1, GPR137C, GRB2, GREB1, GREB1L, GSE1, GSK3B, GSPT1, GSTM3, GTF2IRD1, GTF3C3,
HAGH, HEATR6, HEBP2, HELZ, HELZ2, HERC1, HIF1A, HIPK1, HLA-E, HLCS, HOOK2, HSP90AA1, HSPB1, HSPH1, HUWE1, IARS1, IBTK, ICA1, ICE2, IER5L, IGF1R, IGFBP4, IGFBP5, INO80, INTS2,
IRAK1, ITGA2, ITM2B, ITM2C, ITPRID2, ITSN2, JUND, KCTD20, KDELR1, KDM1A, KDM2A, KDM5B, KIAA0319L, KIAA0513, KIAA0586, KIAA1217, KIF14, KIF1B, KIF5B, KIFAP3, KLF3, KLHDC10, KLHL24, KLHL36, KMT2C,
KMT2E, KPNA1, KRCC1, KRT18, KRT8, KRT80, KRT81, KTN1, LARP4, LDAF1, LDLRAD4, LGALS3, LITAF, LMNA, LPIN2, LRP10, LURAP1L, MACC1, MAP1B, MAP4, MAP4K3, MAP4K4, MAPK1, MAPK14, MARVELD3,
MBNL1, MBOAT7, MBTD1, MDK, MGAT4A, MGLL, MIMS2, MIPOL1, MLLT10, MLPH, MORF4L2, MSI2, MTF2, MTHFD2, MTUS1, MUSK, MXI1, MYADM, MYH14, MYL12A, MYLIP, MYOF, N4BP2L2, NAV1, NBPF15,
NBR1, NCKAP1, NCOA3, NCOA4, NDUFAB1, NEBL, NFAT5, NHSL3, NINL, NIPBL, NMD3, NR6A1, NRCAM, NRIP1, NSMCE2, NUP133, OCLN, OGA, OGDH, OGFR, ORAI2, OSGIN2, PACS1, PAPOLA, PARP14,
PARP9, PAWR, PBX1, PCK2, PCM1, PDLIM7, PDS5A, PDXK, PDZRN3, PERP, PGCKA1, PGM2L1, PHF21A, PHF3, PHLPP2, PIKFYVE, PKN1, PLCG1, PLCXD3, PLEKHA6, PLEKHB2, PLOD2, PLXND1, PML, POGZ,
PPM1D, PPM1H, PPP4R3A, PRKD2, PRR11, PRR14L, PRSS8, PRXL2A, PSMD5, PTK2, PTPN12, PTPN21, PTPRK, QPRT, RAB11FIP1, RAB29, RAB5A, RAB7A, RABGAP1, RABL6, RACK1, RAP1A, RAPH1, RARG, RASA2,
RBM47, RC3H1, REV3L, RFX7, RGS17, RHOQ, RHPN2, RIGI, RMDN1, RNF115, RNF213, ROCK1, ROCK2, RPL12, RPL13A, RPL3, RPL4, RPL7A, RPLP0, RPRD1A, RPRD2, RPS27, RPS6KA3, RRP1B, RSF1,
RSL1D1, RSL24D1, RUNX1, RYK, S100A11, S100A14, SACK1B, SAMD12, SAMD4A, SARS2, SCD, SESTD1, SET, SETD2, SETD3, SETX, SEZ6L2, SGMS1, SKIC3, SKIL, SLC25A25, SLC38A2, SLC39A6, SLC75A1, SLC7A1,
SMAD3, SMARCC2, SNX13, SNX4, SNX6, SOS1, SOX4, SPDEF, SPECC1, SPINT1, SPIRE1, SPNS1, SPPL3, SPTSSB, SQSTM1, STARD13, STAT1, STC2, STRN, STRN3, STX16, SUPT3H, SYTL2, TAB2, TACC1,
TACC2, TADA3, TANC2, TANK, TBL1XR1, TC2N, TESK2, THOC2, TINCR, TKT, TLK2, TM9SF3, TMEM135, TMEM150C, TMEM192, TNFRSF11B, TNPO1, TPD52, TRA2A, TRIM24, TRIM33, TRIM37, TRIM44, TRIM56, TRPM7,
TTC17, TTC3, TTF1, TUBA1C, TUBD1, UACA, UBE2E3, UBE2H, UBL4A, UBR5, UBXN4, USP32, USP34, USP54, USP8, UVRAG, VAC14, VAV3, VGLL4, VMP1, VPS13C, VPS26A, WASF2, WDR59, WIPF1,
WIPI2, WSB1, WWC3, WWP1, WWTR1, XBP1, XPO1, XPOT, XRN1, ZC3H13, ZCCHC14, ZDHHC4, ZDHHC7, ZER1, ZFP36L2, ZFP64, ZHX3, ZKSCAN1, ZMYM4, ZNF148, ZNF217, ZNF292, ZNF516, ZNF804A

Down-regulated or lower (500):
ABHD2, ACTN4, ADAMTS19, ADARB1, ADCY1, ADIPOR2, AFG2A, AGAP1, AGR2, AHCYL2, AKAP13, AKAP8L, ALKBH5, ALMS1, AMZ1, ANK3, AP2M1, APBB2, APPBP2, APRT, ARB2A, ARHGAP26, ARHGDIA, ARID1A, ARL15,
ARL3, ARSG, ASH1L, ASTN2, ATAD2, ATF5, ATP2A2, ATP2A3, ATRNL1, ATXN1, ATXN7L1, AUTS2, AZIN1, BBX, BCL2, BICD1, BIRC6, BMP7, BRI3BP, BRIP1, BSG, BTBD1, BTBD9, BZW2, CA12,
CA4, CACNG4, CADM1, CADPS2, CALCR, CALR, CANX, CAPNS1, CAPZB, CBL, CBX1, CCDC170, CCSER1, CCT3, CD164, CD81, CD9, CDC42, CDC42SE2, CDH18, CENPP, CERS2, CFAP44, CHCHD3, CHLSN,
CKAP5, CLEC16A, CLSPN, CLSTN2, CLTC, CMSS1, CNOT6, COL4A5, COMMD10, COX6C, COX8A, CPT1A, CREB1, CREM, CRTC1, CSE1L, CSNK1A1, CTNNA3, CTNND2, CTSD, CUL3, CYRIB, DAG1, DCAF7, DCAKD,
DCTN4, DDOST, DDX46, DENND1B, DHDDS, DHX15, DIAPH2, DIS3L2, DLG5, DNAJB14, DNAJC1, DNM2, DOCK1, DOCK4, DTD1, EARS2, ECHS1, EEF1D, EFR3A, EIF4A1, EIF4G1, EIF4G2, EIF5AL1, ELAPOR1, ELOF1,
ELOVL6, EMP2, ENO1, ENOX2, ENSA, EPHA6, ESR1, ESYT1, EVL, EXOC4, EXOC6B, EXT1, EZH2, FAF1, FAF2, FANCA, FANCC, FANCI, FAU, FBL, FBXL17, FGD4, FGF12, FMN1, FNDC3A,
FREM2, FTSJ3, FZR1, GABPB2, GALC, GALNT2, GALNT6, GALNTL6, GANAB, GAPDH, GATA3, GDNF, GFRA1, GGA2, GLG1, GMDS, GNA12, GNA14, GNAQ, GNPDA1, GPATCH2, GPATCH8, GPC6, GPHN, GRHL2,
H1-10, H2AC6, H2AZ1, H3-3B, HECW2, HIPK2, HIVEP3, HM13, HMCN1, HMGB1, HMGN1, HNRNPA1, HNRNPA2B1, HNRNPAB, HNRNPC, HNRNPD, HNRNPF, HS3ST3A1, HS6ST3, HSP90B1, HSPD1, IDE, IDI1, IMMP2L, IQGAP1,
ITGAV, ITGB4, ITGB5, ITPR2, JAK1, JAK2, JARID2, JMJD1C, KAT6B, KAZN, KIF11, KIF13A, KPNB1, LARGE1, LDLR, LDLRAD3, LGALS12, LLGL2, LMBR1, LOC112694756, LRIF1, LRP1B, LRRFIP2, LTBP1, MACF1,
MACROD2, MALRD1, MAP3K20, MAPK1IP1L, MARK3, MAST4, MB21D2, MBOAT1, MCC, MCL1, MCM10, MCU, MED12L, MEGF9, MEIS1, METTL16, MGMT, MIS18BP1, MKI67, MMP16, MON2, MORF4L1, MPP2, MRFAP1, MYB,
MYO10, MYO16, MZT2B, NAALADL2, NCAM2, NCEH1, NCKAP5, NCOA2, NCOR2, NECAB1, NECTIN2, NFATC2, NFATC2IP, NFE2L2, NFIB, NFX1, NHERF1, NOP58, NOVA1, NPAS3, NR2F2, NRG3, NSD2, NSUN2, NTN1,
NUCKS1, ODR4, OPA3, OSBPL10, P4HB, PABPC1, PARD3, PARD3B, PARD6B, PATJ, PBRM1, PBX3, PCBP3, PCDH7, PCNX2, PCSK6, PDCD4, PDE8A, PDIA4, PDIA6, PDSS2, PDXDC1, PFN1, PGR, PIEZO1,
PIGM, PIK3CB, PIK3R1, PIP5K1A, PITPNC1, PITRM1, PKIB, PKM, PLCB1, PLCB4, PLEC, PLK2, PLXDC2, PLXNA4, PMEPA1, PNKP, POLK, POLR1A, POLR2L, PPIB, PPM1E, PPP2R2A, PPP3CA, PRC1, PRKAR1B,
PRKCA, PRKCE, PRKDC, PSMD6, PSME3IP1, PTDSS1, PTGES3, PTPN1, PTPRG, PTPRJ, R3HDM2, RAB10, RAB31, RAB33B, RABGAP1L, RAD21, RAD51C, RAI1, RALY, RANBP17, RARA, RASSF8, RBM10, RBM39, RGS3,
RNASE12, RORA, RPAP3, RPL15, RPL19, RPL27A, RPL30, RPL32, RPLP1, RPS10, RPS11, RPS12, RPS14, RPS2, RPS21, RPS29, RPS3, RPS5, RPS6KA5, RPS6KB1, RPS7, RUFY1, SAP130, SCAI, SCFD2,
SCLT1, SCUBE2, SDK1, SEMA3C, SENP7, SERPINA3, SETD1B, SETDB1, SF3B3, SFPQ, SH3BP5, SHANK2, SIPA1L1, SIPA1L3, SKA2, SLC12A2, SLC1A5, SLC24A3, SLC30A5, SLC35D4, SLC38A12, SLC39A11, SLC39A9, SLC9A8, SLX4IP,
SMIM44, SMYD3, SND1, SNRPB, SNX24, SNX29, SPATS2, SPIDR, SPOPL, SQLE, SRGAP2, SRSF2, SRSF4, SS18L1, SSBP3, SSR2, SSR4, STC1, STIM2, STX8, SULF2, SVIL, SYCP2, SYNCRIP, SYNE2,
SYNGR2, SYNJ2BP, SYNPO2, SYT1, TAF1, TASOR2, TBC1D5, TBC1D9, TBCD, TCF25, TCF7L2, TENM3, TET2, TET3, TFF1, TFRC, THSD4, TIAM1, TICRR, TMBIM6, TMED10, TMEM120B, TMEM164, TMEM184C, TMEM64,
TMPO, TMTC2, TMX1, TOB1, TOPBP1, TPD52L1, TPI1, TPM3, TPM4, TPT1, TRA2B, TRAM2, TRAPPC9, TRIM28, TSPAN13, TTC19, TTC6, UBE2D3, UBE2E2, UBE2M, UGDH, UGGT1, URI1, USP25, UTRN,
VAV2, VCL, VDAC2, VPS13B, VPS72, VRK1, VTI1A, WDHD1, WDR20, WDR33, WDR45, WDR62, WWC1, WWOX, WWP2, XRCC5, XXYLT1, YWHAE, YWHAZ, ZC3H14, ZDHHC14, ZFAND3, ZMYND8, ZRANB3, ZSWIM5
